# VDR knockdown 96h PC3

Organism: Homo sapiens
Source: Enrichr library L1000 Kinase and GPCR Perturbations
Set type: genes differentially expressed after knockdown, knockout, mutation or overexpression of the named gene
Resource: https://clue.io/

Up-regulated or higher (300):
AANAT, AAR2, ABCD2, ABHD4, ACR, ACSBG2, ADAM29, ADAM5, AKAP3, ALLC, AMOT, ANGEL1, ANGPT4, ASCL3, ATF5, ATP13A1, ATXN8OS, BAIAP2L2, BAZ2A, BCL9, BMP10, BRDT, BTG4, BTNL2, BUD31,
C11orf16, CA5A, CACNG5, CARD14, CCDC30, CCDC40, CCDC57, CCDC70, CCNT1, CCR9, CDK12, CDK13, CDK19, CDKN2D, CDON, CEACAM21, CFAP45, CFAP74, CHAT, CHRD, CHRM5, CHRND, CLDN17, CLEC4M, COLEC10,
COLQ, CPN2, CPNE6, CRYGB, CTDSPL, CXXC1, CYLC1, CYP2U1, CYTH1, DBT, DCAF1, DCAF13, DDX28, DECR1, DGKQ, DICER1, DIS3, DKFZP434C153, DLG3, DLX4, DMRT1, DNAH2, DNAH6, DNAI1, DNM2,
DOK2, DYRK1A, EDA, EPM2A, EPN3, ERICH1, EZH1, FAM106A, FAM32A, FBXO42, FGF16, FLJ20712, FRMD4B, FSCN3, GAPDH, GCGR, GK2, GML, GOLGA4, GP9, GPATCH8, GPR50, GRN, GSTA1, GSTCD,
GTF2A1, HCRTR2, HESX1, HIF3A, HLA-DRB6, HOXB8, HOXC11, HOXC5, HR44, HS3ST3B1, HSD17B3, HYDIN, IDI2-AS1, IFNA4, IL17RC, IL1RAPL2, IL23A, INE1, IP6K1, IRGC, JPH2, KCNE1, KCTD7, KDM5A, KIF26B,
KIR2DL1, KIR2DL2, KIR2DL4, KIR2DS1, KIR2DS2, KIR2DS3, KIR3DL1, KIR3DS1, KIR3DX1, KLHL11, KLHL29, KLHL35, KLHL9, KRT37, KRT84, KRT85, LAD1, LDLRAD4, LINC00115, LINC00588, LOC100093698, LOC145678, LOC730227, LOC92249, LRIT1,
LRRC75B, MAPKAPK5-AS1, MAPRE2, MAS1, MASP2, MGST2, MIR600HG, MLN, MPL, MS4A5, MSL3, MVK, MYH15, N4BP1, NCR1, NEUROD4, NFATC4, NKIRAS2, NPC1L1, NPRL3, NR2C1, NRTN, NSDHL, NXPH4, ODF1,
OR10H2, OR1A1, OR1G1, OR2C1, OR7A17, OR7E19P, PBRM1, PCBP3, PCGF3, PCSK6, PDE1C, PDHX, PEX5L, PFKFB2, PGRMC2, PHF20L1, PIAS4, PIN1P1, PLSCR2, PMFBP1, PPIL6, PRDM2, PRG3, PRM2, PRPS1L1,
PSG6, PSORS1C1, RAB3IL1, RANBP10, RAVER2, RBM19, RBMXL2, RDH16, REST, RMND5A, RNF39, RNF5, RNF8, ROCK1, RORC, RPIA, RPL22, RPL3, RPS19, SCAP, SCN10A, SEC31B, SETD2, SFSWAP, SIRT4,
SLC24A2, SLC35B1, SLC38A7, SLC5A2, SLC5A4, SLC6A2, SLC6A20, SLC6A5, SLC7A4, SLC9A3, SMAD5-AS1, SMARCE1, SMCP, SMUG1, SNTA1, SNX1, SNX29, SPPL2B, SSUH2, ST7, STXBP6, SULT2A1, SUMO1, SYCP1, SYN3,
TAS2R14, TAS2R4, TBC1D2B, TBL2, TCF12, TCF20, TECTA, TEP1, TEX12, TEX264, THPO, TIAM1, TIPARP, TLX1, TMCO1, TMEM109, TMEM115, TMEM63A, TMEM74B, TMEM8B, TMSB10, TOX4, TPT1, TRMT44, TRPV1,
TSBP1, TSPY1, TSSK1B, TSSK2, TTC21B, TULP2, UBE2D4, UBQLN3, UBR4, ULK4, UNC93A, USP2, VENTXP1, VIPR2, VPS39, VRK3, WNT11, WNT16, WNT6, XPNPEP3, YIPF2, ZIM2, ZNF271P, ZNF3, ZSWIM1

Down-regulated or lower (300):
ABCC9, ABO, ADCY10, ADCYAP1R1, ADGRV1, AGMAT, ALX3, ANAPC13, ANKRD26, ANKRD53, ANP32CP, AP4E1, AP4S1, APBA3, APC2, ARMC9, ARMH3, ATP1B4, ATP2B3, ATXN7L1, BAG3, BARX1, BCL2L10, BPNT1, BTC,
BTF3P11, CABP2, CADM4, CDK3, CDKAL1, CDX4, CDY1, CELA2A, CERNA1, CFAP68, CGGBP1, CHRNB3, CHRNE, CLCA3P, CLCN1, CLDN16, CNDP2, CNGB3, CPLX2, CPNE7, CRACDL, CRYGC, CSNK1G1, CTAGE11P, DCLK2,
DKFZP434A062, DLGAP1, DMC1, DRD3, DRD4, DUS4L, DZIP3, EDRF1, EIF3D, ELAC1, ELL, ELP1, ENTPD5, EXOSC1, EXTL3, EYA3, FAM124B, FAM149B1, FAM224A, FBXO22, FBXW10B, FCGR1A, FLJ13224, FLT4, FN3K,
FSHB, GABRG3, GDNF, GHSR, GIN1, GLRA3, GPALPP1, GPATCH4, GVINP1, H2AC15, H2BC11, HABP4, HEXA-AS1, HMGB1, HRH2, HUNK, HUWE1, IFNA8, IGH, IGHG1, IGLV6-57, IKZF5, IL12RB1, IL17A, IL3,
INKA2, INSL5, INVS, ITGB1, KCNC4, KCNH1, KCNH6, KCNJ9, KERA, KIF25, KLRA1P, KRT19P2, KRT3, KRTAP4-7, KSR1, LAP3, LATS1, LCOR, LILRA1, LILRA2, LINC00474, LINS1, LOC100130331, LOC100130354, LOC100131298,
LOC100508797, LOC220077, LOC399904, LOC57399, LZTS1, MASP1, MBOAT7, MC3R, MCF2L2, MCM3AP, MGC4859, MILR1, MIR622, MLNR, MMP16, MOGAT2, MRPS18C, MRPS2, MSH3, MTHFS, MTMR7, MTMR8, MUC8, MYEF2, MYO7B,
NAAA, NAT8B, NCAPG2, NCBP1, NEU2, NEU3, NIN, NOL10, NOX3, NPAS1, NPHP1, NPY2R, NR5A2, NUDT13, NUMB, NUP85, ODAD2, OR1D2, OR2B6, OR2F1, OSGIN1, OSM, PBOV1, PCDHA10, PCDHB1,
PCDHGB6, PCDHGC3, PDE12, PDE3A, PDE6B, PDE6C, PDS5A, PDX1, PGPEP1, PHEX, PHYHIP, PIK3CG, PLA2R1, PLAAT2, PMCHL1, PNLIPRP1, POFUT1, POLL, POLR3D, POU1F1, POU6F1, PPEF2, PPIAL4A, PPM1G, PRKAA2,
PRLR, PRMT2IP, PRO2012, PROP1, PTGDR2, PTPRJ, PTPRN, PTTG2, PYGO1, QSER1, QTGAL, RAB27A, RAB9BP1, RABL6, RAD21L1, RARS2, RFC1, RFXAP, RIF1, RNF2, RPL12, RPL13A, RPL24, RPL6, RPL7,
RPS7, RSPH6A, RUNX2, SAA3P, SCN7A, SCN8A, SCNN1D, SERGEF, SIRPB1, SIRT5, SLC19A4P, SLC22A6, SLC25A30, SLC34A1, SLC4A10, SLC5A12, SLC66A1, SLC66A3, SMIM2, SP3P, SPART, SPIN2A, ST3GAL4, STUB1, TAS2R16,
TAS2R7, TAS2R8, TAS2R9, TBL1Y, TEF, THAP3, THNSL1, TIAL1, TIGD6, TLE6, TMEM238L, TNKS, TNRC6B, TPI1, TRBV10-2, TREH, TRPC1, TRPC5, TRPC7, TRPV5, TTC38, TUB, TUBB7P, UCP1, USH2A,
USP27X, USP49, USP53, WDR70, WNT8B, XIAP, XYLB, ZBTB33, ZBTB6, ZIC4, ZNF132, ZNF157, ZNF174, ZNF225, ZNF234, ZNF318, ZNF407, ZNF549, ZNF550, ZNF614, ZNF639, ZNF780B, ZNF79, ZNF81, ZXDB
